Set: 3hr LPS
Species: Rattus norvegicus
Database: Enrichr library TG GATES 2020
Set type: genes differentially expressed in rat or human cells and tissues after a compound
Resource: https://toxico.nibiohn.go.jp/english/

Genes (2217):
2610008E11Rikl A1cf A3galt2 Aacs Aagab Aasdh Aasdhppt Abca1 Abcg1 Abhd17a Abhd6 Abi3 Abraxas2 Abtb1 Acbd4 Acd Acer2 Ackr3 Ackr4 Ackr5 Acot3 Acot4 Actn4 Actr1a Actr8
Acvr1 Acy3 Adam9 Adamts1 Adamts4 Adamts8 Adamts9 Adar Add3 Adgrl1 Adh1c Adh4 Adipor2 Adm Adnp Adora2a Adprm Adra2b Afap1l1 Aff4 Afg2a Afmid Agap3 Aggf1 Ago1
Ago2 Agpat2 Agtrap Ahctf1 Aida Aif1 Ajuba AK3L2-PS Ak4 Akap1 Akap11 Akap12 Akap13 Akap8l Akirin2 Akr1b1 Akr1c1 Akr1c19 Akr1c8 Akr1d1 Aktip Alas1 Aldh1a3 Aldh3a2 ALDR5
Alg10 Alg11 Alkbh2 Alpl AMD2 Amigo1 Amot Amotl2 Ampd2 Anapc2 Anapc4 Angptl4 Ankib1 Ankrd10 Ankrd11 Ankrd17 Ankrd24 Ankrd27 Ankrd28 Ankrd37 Ankrd46 Ankrd50 Anks3 Anks4b Ankzf1
Ano9 Anp32a Anxa1 Aopep Ap1ar Ap1s2 Ap1s3 Ap4b1 Apaf1 Apba3 Aplnr Aplp1 Apobec1 Apol7a Apol9a Arap3 Arfip2 Arhgap11a Arhgap12 Arhgap18 Arhgap24 Arhgap26 Arhgap28 Arhgap32 Arhgap39
Arhgap9 Arhgef12 Arhgef2 Arhgef26 Arhgef3 Arhgef7 Arid1a Arid5a Arid5b Arih1 Arl13b Arl6ip1 Armcx1 Armcx3 Arrdc2 Arrdc3 Arrdc4 Asb8 Ash2l Asxl1 Atf3 Atf6 Atg4b Atg5 Atl2
Atosa Atp13a1 Atp1b1 Atp6v0a2 Atp6v0e2 Atxn2 Atxn7l3b Aurka Avpr1a Axin2 Axl AY036118 Azin2 B3galnt1 B3galt4 B3gnt2 B4galnt1 B4galt1 B4galt5 Bace2 Bad Batf Batf2 Baz1b Bbs2
Bbs4 Bcat1 Bckdha Bckdk BCL2A1A Bcl2l12 Bcl6 Bcl6b Bcr Bex4 Bfar Bicd2 Bicral Birc2 Bloc1s5 Bltp3a Blvra Bmf Bmp5 Bmyc Bptf Brat1 Brcc3-ps7 Brd10 Bri3
Brix1 Btaf1 Btbd3 Btbd6 Btg2 Bub1 Bud13 C10h17orf58 C10h1orf35 C130050O18Rikl C17h7orf25 C19h19orf53 C19h1orf198 C1h10orf143 C1h19orf12 C1h6orf120 C1h9orf40 C1qa C1qc C1qtnf1 C20h6orf136 C2cd2l C2h4orf46 C4h2orf42 C4h2orf68
C5ar1 C5h1orf174 C5h1orf210 C7h19orf25 C7h8orf33 C8h11orf52 C8h15orf61 C9h2orf69 Ca4 Cables1 Cables2 Cachd1 Calhm6 Calm3 Calml4 Camlg Camsap1 Camsap2 Camsap3 Cant1 Capn2 Capn5 Capn7 Card10 Card14
Card19 Cars1 Cars2 Casp3 Casp4 Casp6 Casp7 Casp8 Casp8ap2 Casp9 Casz1 Cavin2 Cbfa2t2 Cblb Cblc Cbx1 Cbx6 Ccdc12 Ccdc125 Ccdc127 Ccdc25 Ccdc51 Ccdc66 Ccdc68 Ccdc85c
Ccdc97 Ccl20 Ccl24 Ccl26 Ccl4 Ccl7 Ccng1 Ccng2 Ccnh Ccnq Ccnt2 Ccr1 Ccr5 Ccrl2 Ccser2 Cd14 CD244A Cd38 Cd40lg Cd44 Cd48 Cd55 Cd69 Cd83 Cd86
Cdc20 Cdc23 Cdc26 Cdc27 Cdc40 Cdc42ep3 Cdca8 Cdip1 Cdipt Cdk14 Cdk18 Cdk19 Cdk2 Cdk20 Cdk2ap2 Cdkn1b Cdkn2aip Cdkn2c Cdpf1 Cebpd Cemip2 Cenatac Cenpl Cenpv Cep152
Cep19 Cep20 Cep250 Cep41 Cep57l1 Cep68 Cep70 Cep85 Cep95 Cerk Cflar Cggbp1 Ch25h Chac2 Chd1 Chd9 Chi3l1 Chic2 Ciapin1 Cidea Cidec Ciita Cilk1 Cish Cited2
Clasp1 Clasp2 Clcn6 Cldn10 Cldn12 Cldn3 Clec14a Clec4a1 Clec4f Clec7a Clic4 Cln6 Clns1a Cmpk2 Cndp1 Cnksr1 Cnksr3 Cnn3 Cnnm3 Cnot4 Cnot6l Cnot9 Cnpl Cnppd1 Cnpy4
Coa4 Coasy Cog4 Cog6 Cog8 Colgalt1 Commd2 Commd6 Commd8 Comp Cops8 Coq10a Coq10b Coq8b Coq9 Coro1c Cpap Cpne8 Cpt1a Cpt2 Cptp Crat Creb3l3 Crebl2 Crebrf
Creg1 Crem Crim1 Crlf3 Crybg2 Csf1r Csf2 Csf3 Csf3r Csgalnact2 Csk Cspp1 Csrnp1 Cst7 Cstf1 Ctc1 Ctcf Ctdsp2 Ctla2a Ctr9 Cutc Cxadr Cxcl1 Cxcl10 Cxcl11
Cxcl12 Cxcl3 Cxcl6 Cxcl9 Cxcr2 Cxhxorf38 Cxxc1 Cxxc5 Cyb561 Cyb561d1 Cyb5b Cyld Cyp2j10 Cyp2u1 Cyp8b1 Cyria Cyrib Cyth3 Daam1 Dact2 Daglb Dapk3 Daxx Dbndd2 Dbp
Dcaf13 Dcaf17 Dcaf5 Dcaf6 Dcaf7 Dcaf8 Dcp2 Dctd Dctn1 Dcun1d2 Ddb2 Ddi2 Ddx19b Ddx21 Ddx28 Ddx3x Ddx3x-ps1 Ddx52 Ddx60 Dedd2 Cdk4 Dek Dele1 DENN2B Dennd1b
Dennd2a Dennd2d Dennd3 Depdc7 Deptor Dffa Dgcr8 Dgkd Dgkh Dgkq Dgkz Dglucy Dhcr7 Dhrs3 Dhx40 Dhx58 Dipk1a Dlg3 Dlg5 Dll1 Dmac1 Dmap1 Dnajb1 Dnajb2 Dnajc10
Dnajc14 Dnajc22 Dnajc24 Dnajc30 Dnase1l3 Dnmt3a Dock11 Donson Dop1a Dpy19l4 Dpysl2 Dsg2 Dstl1 Dstyk Dtwd1 Dtx3l Dusp5 Dusp7 Dynll2 Dyrk2 Ebi3 Ecpas Ecscr Edc3 Edn1
Ednra Eef1e1 Eef1g Eef2k Eepd1 Efhd2 Efna5 Efr3a Egfl7 Egr1 Egr2 Ehbp1l1 Ehd3 Lbp Ehmt1 Eid1 Eid2 Eif1a Eif2ak2 Eif2ak4 Eif2b3 Eif2s1 Eif4ebp2 Eif6 Elac2
Elf1 Elovl1 Elovl6 Elp1 Elp6 Emcn Emd Eml4 Enpp4 Eola1 Eomes Epas1 Epb41 Epb41l5 Epb42 Epha4 Ephb4 Epm2aip1 Eps8l2 Ercc8 Eri2 Erlin1 Ermard Esam Etnk1
Etnk2 Etv6 Eva1b Evi2b Evi5 Exd2 Exoc3 Exoc3l2 Exosc3 Exosc5 Exosc8 Exph5 Ext1 Extl1 Ezh1 Ezr F13a1 F2rl2 F3 F8 Fabp5 Fabp7 Fahd1 Fam114a2 Fam149a
Fam151b Fam167b Fam174c Fam193b Fam20c Fam216a Fam220a Fam222b Fam241b Fam53c Fam76a Fam89a Fam89b Fam8a1 Fan1 Fblim1 Fbxl20 Fbxl4 Fbxo21 Fbxo27 Fbxo45 Fbxo9 Fbxw11 Fdft1 Fem1c
Ferry3 Ffar2 Fgd5 Fgd6 Fgf1 Fgf23 Fgfr2 Fgfr3 Fgl2 Fitm2 Fjx1 Fkbp4 Fkbp5 Fkbpl Flcn Flii Flot1 Flt1 Fmnl2 Fmo4 Fn3krp Fnbp4 Fndc3b Fnip2 Fosb
Fosl2 Foxa3 Foxh1 Foxo1 Foxo3 Foxp4 Fpgs Frmd8 Fsaf1 Fsd1l Fundc1 Furin Fut4 Fxyd1 Fxyd2 G0s2 G3bp1 G3bp2 Gadd45a Gadd45b Gadd45g Galnt11 Gas7 Gask1b Gata4
Gata6 Gbp2 Gbp7 Gcc2 Gcgr Gcnt1 Gcnt2 Gde1 Gemin2 Get1 Ggnbp2 Ggta1 Ghitm Gigyf2 Gimap6 Gin1 Gipc3 Gjb2 Gkap1 Glce Gls Glt8d1 Glyat Glyatl2 Glyctk
GM10125 GM20498 GM20517 Gmpr2 Gna12 Gna14 Gnai3 Gnb5 Gng12 Gng2 Gngt2 Gnpda1 Gnpda2 Golga2 Gpam Gpat2 Gpatch4 Gpatch8 Gpc4 Gpd1l Gpn3 Gpr107 Gpr137b Gpr68 Gpr84
Gps1 Gpsm2 Gpx7 Grb7 Grhl1 Grhl3 Gripap1 Grk5 Grsf1 Gskip Gstt2 Gtf2f2 Gtf2h4 Gtf2i Gtf3c1 Gtpbp1 Gtpbp4 Gucd1 Gucy1a1 Gucy1b1 Gucy2c Gyg1 H1f0 H2AW H6pd
Hap1 Hars2 Has2 Haus8 Hcfc2 Hdac3 Hdac6 Hdgf Hdgfl2 Hdhd3 Hdip1 Heatr1 Heatr4 Heatr5a Heatr5b Heatr6 Hectd2 Hectd3 Heg1 Helz Helz2 Herc3 Herc6 Herpud1 Herpud2
Hes1 Hes6 Hexd Hexim1 Hif1a Higd1a Hip1 Hipk3 Hirip3 Hivep2 Hjv Hk1 Hk2 Hltf Hmmr Hnf1b Hnrnpf Hnrnpu Hpgds Hps1 Hps6 Hs1bp3 Hscb Hsdl1 Hsf2
Hspa14 Hspb8 Htatip2 Hyal2 Hycc2 Hykk Ibsp Ibtk Icam2 Icos Id2 Id4 Idua Ier3 Iffo1 Ifgga2l1 IFI211 Ifi44 Ifi44l Ifih1 Ifit2 Ifit3 Ifng Ifngr1 Ift140
Ift38 Ift46 Ift70b Ift81 Igf1r Igf2bp1 Igf2bp3 Ighmbp2 Igtp Ikzf5 Il10rb Il1a Il1r1 Il1r2 Il1rn Il23a Il6 Ing1 Inip Inpp1 Inpp5e Inpp5f Inppl1 Insig2 Ints6
Ip6k2 Ipmk Ipp Iqsec1 Irak3 Irf1 Irf6 Irf7 IRGM1 Irgm2 Irgq Irs2 Isca1 Isg15 Isg20 Islr Itga6 Itgav Itgb5 Itpkc Itsn2 Ivns1abp Jade1 Jak2 Jarid2
Jcad Jmjd1c Jun Junb Kank1 Kank2 Kansl1 Kars1 Kat6a Kat6b Kbtbd4 Kcne4 Elk3 Kcnj8 Kcns3 Kctd14 Kctd2 Kctd5 Kctd6 Kctd9 Kdm1b Kdm5b Kdm6b Kdm7a Kdr
Kdsr Keap1 Kgd4 Kiaa0232 Kiaa0586 Kiaa1191 Kiaa1958 Kif20a Kif20b Kifap3 Klc4 Klf11 Klf15 Klf3 Klf5 Klf6 Klhdc2 Klhl25 Klhl36 Klhl42 Klk1b3 Kmt5b Knstrn Krit1 Krt79
Ktn1 Kxd1 L3hypdh L3mbtl3 Lactb2 Lamc1 Lamc2 Lamtor3 Lancl1 Lats2 Lcn2 Lcp1 Lcp2 Ldaf1 Cdk1 Ldlrap1 Leng1 Leng8 Lepr Leprot Lgals3bp Lgsn Lig3 Lig4 LILRB4A
Lin37 Lipe Litaf Llgl2 Lmna Lmo2 Lnx2 LOC100361067 LOC100365089 LOC100366216 LOC100909803 LOC100909928 LOC100910237 LOC100910286 LOC100910424 LOC100910427 LOC100911534 LOC100911719 LOC100911914 LOC100911946 LOC100912002 LOC100912151 LOC100912167 LOC102546432 LOC102546572
LOC102547113 LOC102547700 LOC102548199 LOC102549203 LOC102549942 LOC102550246 LOC102550606 LOC102550895 LOC102553883 LOC102554026 LOC102554398 LOC102554570 LOC102554630 LOC102554796 LOC102554883 LOC102555635 LOC102555644 LOC102555928 LOC290071 LOC500013 LOC685590 Lpcat3 Lpin1 Lpin2 Lpxn
Lrat Lrch3 Lrig3 Lrp11 Lrrc20 Lrrc28 Lrrc57 Lrrc75a Lrrfip1 Lrsam1 Lsm10 Lsm2 Lsm8 Lss Lta4h Luc7l2 Luc7l3 Ly6e Ly86 Lypd8l1 Lysmd3 Lyst Lzic Lztfl1 Mad2l1bp
Mad2l2 Maea Maf1 Maff Mafg Mafk Maged1 Mageh1 Mak16 Map2k1 Map3k3 Map3k4 Map3k8 Map4k4 Map7d1 Mapk14 Mapk1ip1 Mapk1 Marcks Mark3 Mavs Mbd6 Mblac1 Mcl1 Mcm3ap
Mcrip2 Mcts2 Mdfic Mdn1 Med1 Med17 Med31 Med4 Med7 Mef2a Mef2c Men1 Metap1 Mettl18 Mettl8 Mex3b Mex3d MFSD4B Mgat1 Mgll Mgme1 Mib2 Micall1 Micu2 Midn
Mier3 Mif4gd Mindy1 Mitd1 Mki67 Mkrn2 Mlc1 Mlh1 Mllt10 Mllt6 Mmgt2 Mmp13 Mmp15 Mmp3 Mmp8 Mmrn1 Mms19 MOBQ4 Morc2 Morc4 Mpdz Mpg Mphosph8 Mplkip Mpv17l2
Mrc1 Mri1 Mrm2 Mrnip Mrpl15 Mrpl34 Mrpl49 Mrpl9 Mrps33 Msantd4 Msh2 Msra Msrb2 Msx1 MTERF1A Mtfmt Mtfp1 Mtfr1 Mtfr1l Mthfr Mtif2 Mtmr10 Mtmr4 Mtmr9 Mtr
Mtrf1 Mtrf1l Mtus1 Mvp Mx1 Mx2 Mxd1 Mxd4 Mxi1 Mxra8 Mybl1 Myd88 Myo7a N4bp1 N4bp2l1 Naa35 Nab2 Nacc2 Nae1 Nampt Nap1l4 Narf Nat2 Nat8 Nat8f4
Nav2 Ncapd2 Ncbp3 Ncdn Nceh1 Ncoa7 Ndst2 Ndufaf4 Nedd4l Nedd9 Nek4 Nek6 Nelfb Neurl1 Neurl3 Nfatc2 Nfe2 Nfe2l1 Nfkb1 Nfkbiz Nfx1 Ngrn Nherf1 Nherf2 Nhlrc3
Niban2 Nim1k Nipa2 Nipal2 Nipsnap2 Nit1 Nkiras1 Nlrx1 Nme6 Nme7 Nmnat3 Nnmt Noct Nod1 Nol10 Nol8 Nolc1 Nop58 Nostrin Notch1 Npl Npr1 Nprl2 Nr0b2 Nr1d1
Nr1d2 Nr1h3 Nr1h4 Nr1i2 Nr1i3 Nr2c1 Nr2f2 Nr2f6 Nr4a1 Nr4a3 Nr5a2 Nras Nrg1 Nrp2 Nrros Nsd3 Nt5c3a Nt5c3b Nt5e Ntng1 Nudt13 Nudt16l1 Nudt2 Nup153 Nup37
Nup43 Nup85 Nupr1 Oaf Oard1 Oasl2 Ocln Odc1 Odf2 Ogfr Olfml3 Olr1 Onecut2 Orai3 Orc5 Ormdl3 Osbpl11 Osbpl2 Osgin1 Otub2 Otud1 Otud4 Otud7b Otulinl Oxld1
Oxr1 Oxsm P2ry1 P2ry14 Pabpc1l2a Pabpn1 Pacsin2 Pacsin3 Pak1 Pak1ip1 Pald1 Palm2akap2 Palmd Pank1 Papolg Papss1 Paqr7 Pard6b Parp12 Parp14 Parp9 Pawr Paxbp1 Pbdc1 Pbxip1
Pcgf1 Pcgf5 Pcgf6 Pcid2 Pck1 Pcm1 Pcmtd1 Pcmtd2 Pcnx4 Pcp4 Pcp4l1 Pcsk5 Pdcd4 Pdcd7 Pdcl Pdcl1-ps1 Pde2a Pde4b Pde4dip Pdf Pdgfa Pdk4 Pdp2 Pdpk1 Pdzk1ip1
Peli1 Peli2 Per3 Pex10 Pex11a Pex16 Pex39 Pf4 Pfkfb3 Pfkp Pgap1 Pglyrp1 Pgm1 Pgm2l1 Pgp Pgpep1 Pgrmc2 Phaf1 Phc2 Phf20 Phf23 Phf5a Phf6 Phgdh Phlda1
Phldb2 Phrf1 Pi4k2a Pias3 Pias4 Piezo1 Pigc Pigo Pigx Pigy Pik3c3 Pik3r3 Pim1 Pim3 Pip4k2b Pip4p1 Pip4p2 Pip5k1c Pithd1 Pitpnc1 Pitpnm1 Pkia Pkig Pklr Pkn1
Pla1a Pla2g15 Pla2g4a Plaur Plcl2 Plcxd2 Pld1 Pld4 Plek Plekha3 Plekha4 Plekha6 Plekha8 Plekhb1 Plekhf1 Plekhg3 Plekhm1 Plet1 Plin2 Plin3 Plod2 Plpp3 Plpp6 Plscr1 Plscr2
Plxna2 Plxnb1 Plxnd1 Pmepa1 Pmm1 Pmp22 Pms1 Pnkd Pnkp Pnn Pno1 Pnpt1 Pnrc2 Poglut3 Rpa2 Polr1e Polr1f Polr2g Polr3d Pomk Pot1 Ppara Ppbp Ppcdc Ppcs
Ppdpf Ppfibp1 Ppfibp2 Ppil4 Ppm1b Ppm1k Ppp1r10 Ppp1r13b Ppp1r15a Ppp1r2 Ppp1r21 Ppp1r27 Ppp1r9b Ppp2r2a Ppp2r5e Ppp3r1 Pprc1 Ppt1 Pptc7 Pradc1 Prdm1 Prdm4 Prepl Prkab1 Prkacb
Prkag2 Prkd3 Prkdc Prkra Prkx Prmt2ip Prorp Prorsd1 Proser2 Prpf6 Prpsap1 Prr12 Prr5 PRSS43 Prune1 Prune2 Prxl2a Prxl2c Psip1 Psmc6 Psmd5 Psme1 PSME2B Pspc1 Psph
Pstk Ptbp3 Ptdss1 Ptdss2 Ptger2 Ptges2 Ptgr3 Ptgs1 Ptgs2 Pth1r Ptpn1 Ptpn18 Ptpn2 Ptprb Ptprc Ptprj Pttg1ip Purg Pvr Pxmp4 Pxn Pxylp1 Pycr3 Rab11fip1 Rab11fip4
Rab20 Rab21 Rab22a Rab2b Rab33b Rab38 Rab40b Rab4a Rab8b Rabep1 Rad50 Rad52 Rai14 Ralbp1 Ralgds Ralgps2 Ramp1 Ramp2 Ranbp2 Ranbp6 Rap1b Rap2c Rara Rars1 Rasa4
Rasal2 Rasgef1b Rasl12 Rassf1 Rassf6 Rassf7 Rassf8 Rbak Rbbp6 Rbbp9 Rbl2 RBM12B1 Rbm14 Rbm39 Rbm43 Rbm48 Rbm4b Rbm5 Rbpms2 Rc3h1 Rcbtb2 Rcl1 Rcor1 Rcsd1 Rdh14
Rdx Reg3a Reg3b Reg3g Rela Repin1 Resf1 Retreg1 Rexo2 Rfc4 Rfc5 Rfng Rfx5 Rfx7 RGD1559600 Rgl2 Rgp1 Rgs2 Rgs3 Rgs4 Rhbdd1 Rhob Rhobtb1 Rhoh Rhoj
Rhot1 Rhot2 Rhoxf5 Rhpn2 Ric8a Rig1 Rilpl1 Rilpl2 Rin2 Riox2 Ripk1 Ripk2 Ripk3 Ripor2 Rmi1 Rmp24 Rnase12 Rnd1 Rnf103 Rnf113a2 Rnf114 Rnf115 Rnf122 Rnf125 Rnf138
Rnf139 Rnf14 Rnf141 Rnf166 Rnf168 Rnf170 Rnf213 Rnf215 Rnf217 Rnf26 Rnf34 Rnf38 Rnf41 Rnmt Rora Rpap2 Rpe Rpp25l Rprd1a Rps13 Rps6ka3 Rpusd3 Rpusd4 Rad1 Rras2
Rreb1 Rrm1 Rrp12 Rrp1b Rrp9 Rrs1-ps9 Rsad2 RT1-M3-1 Rtf1 Rtn4rl2 Rtp3 Rtp4 Rubcn Runx1 Runx3 Rwdd2b Rxra Rxylt1 Rybp S100a10 S100a8 S100a9 S1pr2 S1pr3 Saal1
Samd9l2 Samsn1 Sap130 Sars1 Sash1 Sass6 Sbds Sbno2 Scaf11 Scamp1 Scd Scfd1 Scnm1 Sco1 Sdad1 Sdc3 Sdhaf3 Sdr42e1 Sec14l2 Sec23b Sele Selenoi Selenom Selenow Selp
Sema4g Senp2 Senp7 Serf1 Serpinb10 Serpinb1a Serpinb2 Serpinb6a Serpine1 Sertad1 Sesn1 Sesn2 Sestd1 Sfmbt2 Sfr1 Sft2d2 Sfxn1 Sfxn5 Sgf29 Sgms1 Sgpl1 Sgsm2 Sh2d4a Sh3bgrl3 Shb
Shld2 Shpk Shroom2 Sidt1 Sik2 Sike1 Simc1 Sin3a Sipa1 Sirt3 Sirt7 Siva1 Skida1 Skil Skor1 Slc10a2 Slc11a2 Slc13a4 Slc15a3 Slc16a1 Slc16a6 Slc18b1 Rfc1 Slc19a2 Slc1a1
Slc1a3 Slc1a4 Slc1a5 Slc22a5 Slc25a14 Slc25a24 Slc25a28 Slc25a32 Slc25a42 Slc25a44 Slc25a45 Slc25a46 Slc25a48 Slc25a51l1 Slc26a1 Slc29a1 Slc29a3 Slc2a2 Slc30a1 Slc35c1 Slc35d2 Slc35e3 Slc37a1 Slc39a10 Slc39a13
Slc39a14 Slc41a1 Slc43a2 Slc46a3 Slc4a4 Slc4a7 Slc60a2a Slc61a1 Slc67a2 Slc6a9 Slc7a11 Slc7a3 Slc7a6 Slc8b1 Slc9a6 Slc9a9 Slco2b1 Slf2 Slfn5 Slfn9 Slurp2 Smad1 Smad2 Smad3 Smad6
Smad7 Smagp Smarca5 Smc2 Smc4 Smg7 Smim15 Smim19 Smim20 Smim29 Smim8 Smpdl3a Smpdl3b Smtn Smurf2 Smyd4 Snapc5 Snrnp48 Snrpb2 Snupn Snx10 Snx11 Snx17 Snx18 Snx19
Snx21 Snx24 Snx4 Snx8 Socs1 Socs3 Socs5 Socs7 Sod2 Sorbs1 Xdh Sos2 Sowahb Sowahc Sox18 Sox4 Sox7 Spag9 Spart Spast Spata7 Specc1 Sphk1 Sphk2 Spice1
Spidr Spns2 Sppl3 Spred3 Spry4 Spsb1 Sptbn2 Sqstm1 Sra1 Srbd1 Srek1 Srek1ip1 Srgap2 Srgn Srpk2 Srsf6 Ss18 Ssh1 Ssh3 Ssna1 St3gal4 Stard10 Stard5 Stat2 Stat3
Stbd1 Steap2 Steap3 Steap4 Stfa2l2 Sting1 Stk10 Stk38l Stk40 Stom Ston2 Stx11 Stx18 Stx2 Stx6 Suco Suds3 Sumf1 Sun1 Swap70 Synj2 Synm Synpo Synpr Sys1
Tab1 Tacc3 Tada2b Taf4 Taf4b Taf5 Taf6l Tagap Tagln2 Taok3 Tap1 Tars1 Tasor2 Tbc1d10b Tbc1d17 Tbc1d31 Tbc1d4 Tbc1d8 Tbc1d9 Tbcc Tbcel Tbk1 Tcaim Tceal1 Tcerg1
Tcf7l1 Tcf7l2 Tchp Tcp11l2 Tcta Tead1 Tec Tecpr1 Tef Tek Tent4b Tent5a Tesk2 Tet2 Tex14 Tex264 Tfcp2 Tfdp2 Tfpi2 Tgm1 Tgm2 Thap11 Thap3 Thoc3 Thoc5
Thumpd1 Tifa Tifab Timcc Timm29 Timp1 Timp2 Timp3 Tiparp Tlcd4 Tle1 Tle4 Tlk1 Tlk2 Tlr2 Tlr8 Tm6sf1 Tmcc3 Tmed4 Tmed5 Tmem106a Tmem106b Tmem127 Tmem135 Tmem140
Tmem141 Tmem14c Tmem163 Tmem164 Tmem17 TMEM170 Tmem177 Tmem184b Tmem184c Tmem186 Tmem200a Tmem204 Tmem209 Tmem218 Tmem250 Tmem252 Tmem268 Tmem39b Tmem41a Tmem42 Tmem43 Tmem51 Tmem64 Tmem80 Tmem87a
Tmpo Tmtc1 Tnfaip3 Tnfaip6 Tnfaip8l1 Tnfaip8l2 Tnfaip8l3 Tnfrsf12a Tnfrsf21 Tnfrsf9 Tnfsf12 Tnip1 Tnip2 Tnrc6a Tnrc6b Tns2 Tob1 Tob2 Toe1 Togaram1 Tom1 Tom1l1 Tomm5 Top1 Topbp1
Tor1aip2 Tor4a Tp53bp1 Tp53bp2 Tp53i13 Tpbg Tpcn1 Tpcn2 Tpm4 Tpra1 Tpst2 Tradd Traf6 Trafd1 Trappc4 Trex1 Trib1 Trim11 Trim14 Trim23 Trim26 Trim28 TRIM30E-PS1 Trim32 Trim33
Trim35 Trim37 Trim41 Trim5 Trim59 Trim65 Trim8 Trip11 Trmt10b Trmt6 Trmt61a Trmt9b Trpm7 Tsc1 Tsc22d3 Tsc22d4 Tsen54 Tspan12 Tspan3 Tspan33 Tsr1 Tssc4 Tst Ttbk2 Ttc23
Ttc28 Ttc33 Ttc39b Ttc5 Ttc8 Ttyh3 Tubb1 Tubb5 Tubb6 Tusc2 Twnk Txnip Txnrd1 Tyk2 Tyms Tyro3 Tysnd1 Tyw1 Tyw5 Uba7 Ubac1 Ube2c Ube2d1 Ube2g1 Ube2g2
Ube2i-ps4 Ubl4a Ubn1 Ubr2 Ubr4 Uck1 Uckl1 Ufl1 Ugcg Ugp2 Unc119 Unc119b Unk Upp1 Uqcc4 Urad Uros Usp12 Usp18 Usp25 Usp30 Usp37 Usp43 Usp46 Usp48
Usp6nl Usp8 Usp9x Utp3 Utp6 Vamp5 Vamp7 Vasn Vav2 Vcan Vcpip1 Vipr1 Vma12 Vps26b Vps26c Vps33a Vps33b Vps54 Vrk1 Vsig10 Wars1 Washc4 Wasl Wdfy1 Wdr43
Wfdc2 Whamm Wipf1 Wipi1 Wiz Wrap53 Wrap73 Xbp1 Xpa Xpnpep3 Xpo6 Xrcc2 Xrn1 Xrn2 Xtbd1 Xylt2 Yeats4 Ypel5 Ythdf1 Ythdf2 Ywhah Zbed3 Zbtb1 Zbtb38 Zbtb4
Zbtb48 Zc3h12a Zc3h7a Zc3h8 Zcchc14 Zdhhc16 Zdhhc2 Zdhhc6 Zdhhc7 Zfand1 Zfand2b Zfand4 Zfp120 Zfp148 Zfp157 Zfp213 Zfp217 Zfp219 Zfp266 Zfp267 Zfp281 Zfp292 Zfp322a Zfp329 Zfp354a
Zfp365 Zfp367 Zfp36l2 Zfp385b Zfp386 Zfp395 Zfp414 Zfp420 Zfp444 Zfp451 Zfp467 Zfp496 Zfp512 Zfp512b Zfp524 Zfp532 Zfp592 Zfp597 Zfp62 Zfp652 Zfp68 Zfp688 Zfp697 Zfp704 ZFP740
Zfp758 Zfp770 Zfp775 Zfp780b Zfp799 Zfp846 Zfp867 Zfp874b Zfp90 Zfp955a Zfp958l1 Zfpl1 Zftraf1 Zfyve1 Zfyve16 Zfyve21 Zfyve26 Zfyve27 Zhx1 Zhx2 Zkscan1 Zkscan3 Zmat1 Zmym1 Zmym2
Zmym4 Zmym5 Zmym6 Zmynd8 ZNF182 ZNF32 ZNF638 Znf846 Znrf1 Znrf3 Zrsr2-ps1 Zscan12 Zscan21 Zscan26 Zup1 Zyg11b Zyx
